Organism: Homo sapiens
Source: Enrichr library RNAseq Automatic GEO Signatures Human
Set type: genes differentially expressed between conditions of a GEO RNA-seq study

Up-regulated or higher (250):
AC136616.2 AC141272.1 AC233755.1 AC233755.2 ACAP1 ADAM19 ADAMTS14 ADAMTS18 ADAMTS2 ADAMTS7 ADAP2 ADGRE5 AKNA AKR1B10 AL078584.1 AL589743.1 AOAH APLNR APOL1 APOL2 ARHGAP4 ARHGAP45 ARHGAP9 ARRDC5 BASP1
BCL6B BIN2 BMP1 BMP8A C4B_2 CACNA1E CARD6 CARMIL2 CCDC69 CCDC88B CD19 CD7 CD93 CDH5 CEACAM21 CFI CH17-212P11.4 CH17-60O17.7 CHST15 CHSY3 CIITA CIMAP1B CLEC12A CLEC17A CNFN
COL4A1 CPNE5 CPXM1 CSF2RB CSGALNACT1 CSMD2 CSTA CTC-518B2.8 CXCL11 CYBC1 CYTH4 DEFB4B DENND3 DERL3 DOCK2 DOK3 DUXAP9 E2F3P1 EPSTI1 ESPNL FABP5 FAM30B FAM30C FAM43A FCGR1CP
FCGR2B FER1L4 FGD2 FGD3 FLI1 FMNL1 GABRR2 GBP1 GBP5 GOLGA5P1 GOLM2P1 GPR15LG GPR162 HCLS1 IFFO1 IFI35 IFITM1 IGHG1 IGHG3 IGHG4 IGHJ2 IGHJ3P IGHV1-18 IGHV1-3 IGHV1-58
IGHV1OR15-2 IGHV1OR15-9 IGHV2-5 IGHV3-23 IGHV3-30 IGHV3-33 IGHV3-35 IGHV3-53 IGHV3-60 IGHV3-63 IGHV3-64 IGHV3-71 IGHV3OR16-8 IGHV3OR16-9 IGHV4-31 IGHV4-59 IGHV4-61 IGKC IGKJ1 IGKJ4 IGKJ5 IGKV1-17 IGKV1-27 IGKV1-33 IGKV1-5
IGKV1-8 IGKV1D-13 IGKV1D-39 IGKV2-28 IGKV2-40 IGKV2D-28 IGKV2D-29 IGKV2D-40 IGKV3-11 IGKV3-15 IGKV3-20 IGKV3-7 IGKV3D-15 IGKV3OR2-268 IGKV4-1 IGKV6D-21 IGLC1 IGLC2 IGLJ3 IGLL5 IGLV1-40 IGLV1-47 IGLV1-51 IGLV2-14 IGLV2-18
IGLV2-23 IGLV2-5 IGLV3-19 IGLV4-60 IGLV7-43 IGLV9-49 IL17A IL6R INSYN2B JAK3 KCNA3 KCNH2 KIF21B LCE3C LCE3E LCP2 LILRB1 MCTP1 MFNG MLKL MRPS31P2 MSC MTCL1 MYO1F MYO1G
MZB1 NABP1 NCF1 NCF4 NLRP6 NRSN1 NTNG2 OASL P2RX1 P2RX5 PARVG PEBP1P3 PECAM1 PI3 PIK3R5 PIM2 PLBD1 PLCB2 PLXND1 PRDM1 PTPRB RASA3 RASAL3 RASGRP2 RBP5
RIPOR3 RP11-1223D19.6 RP11-1275J23.3 RP11-30B1.1 RP11-613M10.8 RP11-665E10.5 RP11-81B10.2 RUBCNL S100A12 S1PR4 SCAMP5 SDK1 SEC24D SEL1L3 SELP SERPINB13 SGIP1 SH2B2 SH2D3C SLAMF1 SLAMF7 SLC17A9 SLC2A6 SLX1A SOD1P3
SPRR2A SPRR3 STAB1 STAT2 STK10 TAGAP TCIRG1 TCN1 THEMIS2 TIE1 TMC8 TMPRSS11D TRGV1 TRGV2 TRPA1 TRPC4 TXNDC5 UNC13D VAV1 VWF WAS WDFY4 ZBTB32 ZDHHC4P1 ZNF469

Down-regulated or lower (250):
LIPH, GJB4, HES1, LGR4, WFIKKN1, PEBP1, AGR2, PLA2R1, RNF128, TDRD5, CIDEC, GPC4, OSBPL9P4, FABP4, ANO1, ZNF559-ZNF177, PRKN, CNTNAP3, PMP2, ADCY2, ACTBL2, GHR, HAPLN1, SMIM10L2B, MAPT,
AL513122.2, CNTFR, TOB1, KRT39, MYEOV, RORC, CLDN1, TMEM61, SLC9A2, PER3, OTOGL, CDH4, CAT, APBA1, DSG2, ACSBG1, RP11-903H12.5, GRIN2A, TCEAL2, IQCJ, ERBB3, NDRG2, KANK4, AKAP1, GSN,
SFRP5, DIO3, SLC26A7, STAC2, NPY4R, KRT77, PAK5, CCL17, NSUN7, KLK1, LMX1B, SLC26A5, SLC2A4, YBX2, EFNA1, AXDND1, CCL27, ESPNP, SOX9, TRHDE, TEF, TRARG1, PLIN1, EPB41L4B, NYAP1,
CADM2, DCD, CHRM1, PPP1R1B, ARHGEF26, SRD5A1, UNC5D, TRMT44, TNMD, DMD, GGT2P, FNBP1L, CAB39L, SELENBP1, KRT87P, LGR5, DNER, ADRA1A, ADRB1, NFIA, LONRF2, PLEKHH1, BARX2, TTLL10, BEND7,
USP54, FOXI1, CFD, ATP13A5, NTRK2, PLIN4, AC007325.2, CHPT1, SYDE2, PLAAT5, NAALADL2, CYP4X1, FBXO32, NRG2, CALB2, ADCY5, CD109, HLF, FZD8, KLRF2, SVOPL, VWA8, EPHA6, CACNA1D, TLCD4,
THRSP, SHROOM3, SOX10, PAMR1, HSD3B1, CA6, THRA, TC2N, WNK2, RAB19, LRIT2, MB, CACNA2D2, TIMP4, ZDHHC11B, NFIB, ARK2C, MYBPH, SLC12A2, NR1D1, FGF1, GPX4, PNLIPRP3, CLDN10, MAPK4,
ACP6, SLC44A3, KLRG2, AMY1A, GGT6, RGPD5, CCND1, IGFL2, MPPED1, MEST, ITGB1P1, VTCN1, CGNL1, TMTC1, SPATA18, ECRG4, ADIPOQ, CSPG4, EXTL1, CYP4F8, SOWAHB, AQP4, OXGR1, PADI2, GOLGA6L10,
MYH14, RP11-574E24.3, DIPK2A, NEBL, CLEC4F, TRIM2, GPRC5C, CRYAB, MLXIPL, WNT11, RP11-456J20.1, BMP3, CIMIP2B, RBP4, TLE6, SYT7, CRACDL, PPP1R1A, TPPP, C11orf52, CPNE4, CHCHD10, TCEA3, SPRY2, PTPRQ,
F2R, GFRA1, IL31RA, COBL, EFNA5, CNTNAP3B, RAB27B, ABCB11, PRLR, RP11-15J10.1, SLC13A2, TRPV4, JPH2, PRODH, FOXC1, FP325317.1, CDH22, GK5, GPR156, COL21A1, CKB, RP11-24B13.2, AQP7, TRPM5, CYP4B1,
CNTNAP3P2, FZD7, HSPB7, PPARGC1A, ATP6V0A4, ZG16B, TMEM132C, CHADL, FGFBP2, NPIPP1, GPD1, NAP1L2, MATN2, LMO3, ACADSB, CLDN16, SAPCD2, SPTBN4, ALDH1L1, ZNF676, SORCS3, RBM17P2, AADACL3, IRX6, CYP4A11

Set: Acne Inversa Ai Ncstn GSE115099 1
Study: GSE115099
